Radotinib_MIA PaCa-2
Homo sapiens, Harmonizome dataset Tahoe Therapeutics Tahoe 100M Perturbation Atlas

Radotinib perturbation in MIA PaCa-2 cell line (Tahoe Therapeutics)

Set type: drug perturbation
Association: gene-drug perturbation associations by differential expression of gene following drug perturbation
Measurement: gene expression by RNA-seq

Increased expression (100):
- ERRFI1 (ERBB receptor feedback inhibitor 1)
- PSD3 (pleckstrin and Sec7 domain containing 3)
- POTEF (POTE ankyrin domain family member F)
- SERPINE1 (serpin family E member 1)
- GBE1 (1,4-alpha-glucan branching enzyme 1)
- ANGPTL4 (angiopoietin like 4)
- KMT2E (lysine methyltransferase 2E (inactive))
- IMMP2L (inner mitochondrial membrane peptidase subunit 2)
- GPRC5A (G protein-coupled receptor class C group 5 member A)
- MACF1 (microtubule actin crosslinking factor 1)
- PTPN12 (protein tyrosine phosphatase non-receptor type 12)
- CAPRIN2 (caprin family member 2)
- TM4SF1 (transmembrane 4 L six family member 1)
- FTH1 (ferritin heavy chain 1)
- BIRC3 (baculoviral IAP repeat containing 3)
- PDE10A (phosphodiesterase 10A)
- MT2A (metallothionein 2A)
- ZDHHC14 (zDHHC palmitoyltransferase 14)
- RERE (arginine-glutamic acid dipeptide repeats)
- SERPINA3 (serpin family A member 3)
- LOC112694756 (uncharaterized LOC112694756)
- PYGL (glycogen phosphorylase L)
- ZFP36L1 (ZFP36 like 1 zinc finger CCCH-type)
- JUN (Jun proto-oncogene, AP-1 transcription factor subunit)
- TXNIP (thioredoxin interacting protein)
- HLA-B (major histocompatibility complex, class I, B)
- SDK1 (sidekick cell adhesion molecule 1)
- RASSF8 (Ras association domain family member 8)
- NPAS2 (neuronal PAS domain protein 2)
- PHLDA1 (pleckstrin homology like domain family A member 1)
- ESYT2 (extended synaptotagmin 2)
- VMP1 (vacuole membrane protein 1)
- NIBAN2 (niban apoptosis regulator 2)
- P4HA1 (prolyl 4-hydroxylase subunit alpha 1)
- TP63 (tumor protein p63)
- ERO1A (endoplasmic reticulum oxidoreductase 1 alpha)
- NAV2 (neuron navigator 2)
- PKM (pyruvate kinase M1/2)
- NFAT5 (nuclear factor of activated T cells 5)
- VEGFA (vascular endothelial growth factor A)
- PLEKHA4 (pleckstrin homology domain containing A4)
- RABGEF1 (RAB guanine nucleotide exchange factor 1)
- P4HB (prolyl 4-hydroxylase subunit beta)
- NHSL1 (NHS like 1)
- SCD (stearoyl-CoA desaturase)
- RPS6 (ribosomal protein S6)
- ZMIZ1 (zinc finger MIZ-type containing 1)
- SLK (STE20 like kinase)
- FOSL1 (FOS like 1, AP-1 transcription factor subunit)
- OSBPL8 (oxysterol binding protein like 8)
- RAPH1 (Ras association (RalGDS/AF-6) and pleckstrin homology domains 1)
- CXCL8 (C-X-C motif chemokine ligand 8)
- AMPD3 (adenosine monophosphate deaminase 3)
- MGAT5 (alpha-1,6-mannosylglycoprotein 6-beta-N-acetylglucosaminyltransferase)
- MINDY2 (MINDY lysine 48 deubiquitinase 2)
- EZR (ezrin)
- EGR1 (early growth response 1)
- TNFRSF10D (TNF receptor superfamily member 10d)
- JMJD1C (jumonji domain containing 1C)
- CSMD3 (CUB and Sushi multiple domains 3)
- HSPA8 (heat shock protein family A (Hsp70) member 8)
- MEF2A (myocyte enhancer factor 2A)
- PCDH1 (protocadherin 1)
- NFKBIA (NFKB inhibitor alpha)
- NDRG1 (N-myc downstream regulated 1)
- ARHGAP5 (Rho GTPase activating protein 5)
- FMNL2 (formin like 2)
- YWHAG (tyrosine 3-monooxygenase/tryptophan 5-monooxygenase activation protein gamma)
- TSC22D1 (TSC22 domain family member 1)
- ENO1 (enolase 1)
- B2M (beta-2-microglobulin)
- DNER (delta/notch like EGF repeat containing)
- CCNL1 (cyclin L1)
- HSPA9 (heat shock protein family A (Hsp70) member 9)
- RUNX1 (RUNX family transcription factor 1)
- BNIP3L (BCL2 interacting protein 3 like)
- SEMA3A (semaphorin 3A)
- HOOK2 (hook microtubule tethering protein 2)
- TGM2 (transglutaminase 2)
- CITED2 (Cbp/p300 interacting transactivator with ED-rich tail 2)
- PRKCE (protein kinase C epsilon)
- SLCO4A1 (solute carrier organic anion transporter family member 4A1)
- ADAM17 (ADAM metallopeptidase domain 17)
- UPP1 (uridine phosphorylase 1)
- EMP1 (epithelial membrane protein 1)
- PRKRIP1 (PRKR interacting protein 1)
- RPLP2 (ribosomal protein lateral stalk subunit P2)
- ZMYND8 (zinc finger MYND-type containing 8)
- HLA-A (major histocompatibility complex, class I, A)
- RPS3 (ribosomal protein S3)
- SPAG9 (sperm associated antigen 9)
- SIK3 (SIK family kinase 3)
- RAB7A (RAB7A, member RAS oncogene family)
- RNMT (RNA guanine-7 methyltransferase)
- OFD1 (OFD1 centriole and centriolar satellite protein)
- DDX41 (DEAD-box helicase 41)
- ASAP1 (ArfGAP with SH3 domain, ankyrin repeat and PH domain 1)
- PODXL (podocalyxin like)
- MKLN1 (muskelin 1)
- TNFRSF6B (TNF receptor superfamily member 6b)

Decreased expression (100):
- HSPA5 (heat shock protein family A (Hsp70) member 5)
- AHNAK (AHNAK nucleoprotein)
- SRGAP1 (SLIT-ROBO Rho GTPase activating protein 1)
- SMURF2 (SMAD specific E3 ubiquitin protein ligase 2)
- HSP90AA1 (heat shock protein 90 alpha family class A member 1)
- IL1RAPL1 (interleukin 1 receptor accessory protein like 1)
- TMSB4X (thymosin beta 4 X-linked)
- CD44 (CD44 molecule (IN blood group))
- TOP1 (DNA topoisomerase I)
- PHLDB2 (pleckstrin homology like domain family B member 2)
- TMSB10 (thymosin beta 10)
- DLG1 (discs large MAGUK scaffold protein 1)
- ADGRG6 (adhesion G protein-coupled receptor G6)
- HNRNPA2B1 (heterogeneous nuclear ribonucleoprotein A2/B1)
- CENPF (centromere protein F)
- VCL (vinculin)
- TRIO (trio Rho guanine nucleotide exchange factor)
- PTMA (prothymosin alpha)
- NCEH1 (neutral cholesterol ester hydrolase 1)
- ACTG1 (actin gamma 1)
- SMAD3 (SMAD family member 3)
- ANXA2 (annexin A2)
- RASAL2 (RAS protein activator like 2)
- DYNC1H1 (dynein cytoplasmic 1 heavy chain 1)
- PTPRF (protein tyrosine phosphatase receptor type F)
- CANX (calnexin)
- TOP2A (DNA topoisomerase II alpha)
- SLCO1B3 (solute carrier organic anion transporter family member 1B3)
- GNB1 (G protein subunit beta 1)
- DOCK11 (dedicator of cytokinesis 11)
- SMYD3 (SET and MYND domain containing 3)
- ARHGAP29 (Rho GTPase activating protein 29)
- EHBP1 (EH domain binding protein 1)
- DPYD (dihydropyrimidine dehydrogenase)
- ANKRD50 (ankyrin repeat domain 50)
- OGA (O-GlcNAcase)
- ARL6IP1 (ARL6 interacting reticulophagy regulator 1)
- STK17A (serine/threonine kinase 17a)
- ANKRD12 (ankyrin repeat domain 12)
- VIM (vimentin)
- TFPI (tissue factor pathway inhibitor)
- ECT2 (epithelial cell transforming 2)
- MAP3K14 (mitogen-activated protein kinase kinase kinase 14)
- EPHA4 (EPH receptor A4)
- HDLBP (high density lipoprotein binding protein)
- MIB1 (MIB E3 ubiquitin protein ligase 1)
- BCAR3 (BCAR3 adaptor protein, NSP family member)
- AP2B1 (adaptor related protein complex 2 subunit beta 1)
- SMC4 (structural maintenance of chromosomes 4)
- PRELID2 (PRELI domain containing 2)
- CLIP2 (CAP-Gly domain containing linker protein 2)
- ANKRD28 (ankyrin repeat domain 28)
- ZC3HAV1 (zinc finger CCCH-type containing, antiviral 1)
- MB21D2 (Mab-21 domain containing 2)
- ZNF217 (zinc finger protein 217)
- RACK1 (receptor for activated C kinase 1)
- SLC38A2 (solute carrier family 38 member 2)
- NCOR1 (nuclear receptor corepressor 1)
- GCNT2 (glucosaminyl (N-acetyl) transferase 2 (I blood group))
- PUM2 (pumilio RNA binding family member 2)
- MARCHF6 (membrane associated ring-CH-type finger 6)
- AHNAK2 (AHNAK nucleoprotein 2)
- MKI67 (marker of proliferation Ki-67)
- PLK2 (polo like kinase 2)
- MYSM1 (Myb like, SWIRM and MPN domains 1)
- DIAPH3 (diaphanous related formin 3)
- FNIP1 (folliculin interacting protein 1)
- MYH9 (myosin heavy chain 9)
- LPP (LIM domain containing preferred translocation partner in lipoma)
- KDM4B (lysine demethylase 4B)
- PRG2 (proteoglycan 2, pro eosinophil major basic protein)
- ANKRD33B (ankyrin repeat domain 33B)
- PRRC2C (proline rich coiled-coil 2C)
- AP3B1 (adaptor related protein complex 3 subunit beta 1)
- PRMT2 (protein arginine methyltransferase 2)
- TEAD1 (TEA domain transcription factor 1)
- ANKHD1 (ankyrin repeat and KH domain containing 1)
- GOLGA4 (golgin A4)
- HPCAL1 (hippocalcin like 1)
- EFNA5 (ephrin A5)
- RAD51B (RAD51 paralog B)
- MBNL2 (muscleblind like splicing regulator 2)
- CAPN2 (calpain 2)
- ACBD6 (acyl-CoA binding domain containing 6)
- RPS24 (ribosomal protein S24)
- APOLD1 (apolipoprotein L domain containing 1)
- YWHAE (tyrosine 3-monooxygenase/tryptophan 5-monooxygenase activation protein epsilon)
- CTNNA1 (catenin alpha 1)
- SEMA3C (semaphorin 3C)
- UBE2D2 (ubiquitin conjugating enzyme E2 D2)
- NUCKS1 (nuclear casein kinase and cyclin dependent kinase substrate 1)
- KTN1 (kinectin 1)
- STXBP5 (syntaxin binding protein 5)
- UBE2E3 (ubiquitin conjugating enzyme E2 E3)
- ANLN (anillin, actin binding protein)
- COTL1 (coactosin like F-actin binding protein 1)
- PPP2R2A (protein phosphatase 2 regulatory subunit Balpha)
- CALM2 (calmodulin 2)
- SENP5 (SUMO specific peptidase 5)
- RAB27B (RAB27B, member RAS oncogene family)
